# CPC008 VCAP 6H-BRD-K48654774-10.0

Organism: Homo sapiens
Source: Enrichr library LINCS L1000 Chem Pert
Set type: genes differentially expressed after treatment with a drug or compound
Resource: https://clue.io/

Up-regulated or higher (14):
AP2S1 ARMH3 ASMT ATP2A3 BCL2L10 BNIP3L C10orf95 C2 FGF8 GUCY1B1 JPT2 LPGAT1 MELK SKIC2

Down-regulated or lower (15):
HBB, DTNA, NR2E3, HNRNPA3, MARS1, ASB8, SMC1A, BRD3OS, NTRK2, ITGB5, HAVCR1, BCAR3, TMEM109, DAP, ZNF10
